Silenced gene: H2BC15
Species: Homo sapiens
Database: CM4AI KOLF21J CRISPRi Gene Perturbation Atlas, Harmonizome

Up-regulated genes (255):
DHX58, MBOAT4, AMDHD1, SYNPO, CRACDL, AIFM3, UROC1, ETFA, ALOXE3, GABRP, CCDC190, TDRD9, ACR, ZCCHC12, OTUD6B, TMEM190, ALG10B, STAP1, ARR3, TROAP, LITAFD, ALDH3B1, FIMP1, NXPH4, SCN3B,
C2orf80, CA4, SLC38A3, POTEJ, PLAA, DPP8, PTDSS2, CACNG3, CD79A, WDR4, ASPA, KLHDC1, FOXP3, RAG1, IGFBP6, CD177, LEP, MTCL3, IDH2, BTN1A1, CD27, HPGDS, CCDC17, DRC5, PRB2,
CHIT1, BHLHA15, DMRTC1B, CDHR4, TRHR, MPZL1, PITPNA, ISL1, DCP1B, SPAG8, MYH13, DRD2, ANO8, WDR75, RPL35A, CIDEB, ITIH4, MPV17L, CCDC175, ATP1A4, FBLL1, PKIA, TSPAN13, RSPO2, ZNF804B,
MATCAP2, APBB1IP, ANKRD60, KCNMB1, TBX6, GATA3, CALHM2, ACTR3C, NRIP2, DHX33, KRT72, NOX1, CHRNB4, SPAAR, SYT5, SLC28A1, EXOC3L1, TMEM235, KATNBL1, TAL2, PNMA8A, KCNA5, EMP1, TPPP, B4GALNT2,
MYT1L, GMNC, GTSF1, UPK3B, RDH16, ADAMTSL4, PPIL2, ADRA1D, ADRA1B, CYBB, SPARCL1, CNR1, RASSF10, MEI1, SNPH, MPIG6B, FBXW9, SLC2A7, UBE2G2, CCNE2, B3GNT8, VENTX, DLK2, CSF1, CCDC159,
LTF, SNTN, OXLD1, FAM222A, RAB11B, YJU2, KCNIP3, ARHGDIB, FOLR1, PBXIP1, DIP2C, LRRC43, SMIM45, NUDT19, TMEM278, CASP3, MAP2K4, THSD8, SPINK13, AGXT2, MILR1, LURAP1L, LPO, IL5, PCDHB12,
MIA, NECAB3, RASSF2, SQOR, ZBTB10, CCDC62, PLCL2, EEF2K, CASQ1, ENTREP3, ETNPPL, RGPD3, SLC16A8, GFY, WDR72, EXOC1L, CFAP65, BBS5, DAW1, SLITRK1, SERTM2, NIBAN3, SERTAD3, CERS3, MAN2B1,
STRBP, ADIRF, CFAP68, PHLDA3, ERFE, VWA7, BEST3, TM4SF20, TMEM225B, LRRC56, ARGFX, ZCCHC9, C4BPA, IPO4, C8orf74, ZBTB16, SPMIP1, LRRC32, DAB2, RFPL2, BHLHE40, MS4A13, DRC1, SH2D1B, SERPINC1,
BTNL2, ARHGEF3, FMO3, EVPLL, OOSP3, CCDC9B, RAC2, SCAND3, DYSF, CX3CL1, PAPOLB, LOC124903372, PDE10A, SPRTN, RIC8A, LILRB1, P2RX1, ALOX5AP, GREM1, LDHAL6B, GNG11, CBFA2T3, IFI35, CPT1A, FGF7,
GJB5, ZC2HC1B, NCMAP, PNPLA1, FRMPD4, CBY2, GULP1, NOG, LBHD2, USP5, SLC39A12, ARK2N, DYNLT2, ZNF534, TACR2, DNAJC5B, MYO1E, GRK7, LRRK2, MYO18B, PRC1, ISM2, CPT2, SPI1, ATP10B,
SMCO1, VCX, DDC, MIDN, SLC45A2
